Gene set: LJP006 MDAMB231 24H-GDC-0941-10
Species: Homo sapiens
Database: Enrichr library LINCS L1000 Chem Pert
Set type: genes differentially expressed after treatment with a drug or compound
Resource: https://clue.io/

Up-regulated or higher (64):
- ABCC3 (ATP binding cassette subfamily C member 3)
- AGR2 (anterior gradient 2, protein disulphide isomerase family member)
- AHNAK2 (AHNAK nucleoprotein 2)
- AKR1B10 (aldo-keto reductase family 1 member B10)
- ALCAM (activated leukocyte cell adhesion molecule)
- ASS1 (argininosuccinate synthase 1)
- AZGP1 (alpha-2-glycoprotein 1, zinc-binding)
- C1orf116 (chromosome 1 open reading frame 116)
- CCNG2 (cyclin G2)
- CD58 (CD58 molecule)
- CEACAM6 (CEA cell adhesion molecule 6)
- CST7 (cystatin F)
- CXCL8 (C-X-C motif chemokine ligand 8)
- DDR1 (discoidin domain receptor tyrosine kinase 1)
- DHCR24 (24-dehydrocholesterol reductase)
- DNAJB2 (DnaJ heat shock protein family (Hsp40) member B2)
- DUSP4 (dual specificity phosphatase 4)
- ETV1 (ETS variant transcription factor 1)
- FDFT1 (farnesyl-diphosphate farnesyltransferase 1)
- FGF13 (fibroblast growth factor 13)
- FGG (fibrinogen gamma chain)
- FMO5 (flavin containing dimethylaniline monoxygenase 5)
- FN1 (fibronectin 1)
- FOXO4 (forkhead box O4)
- FTH1 (ferritin heavy chain 1)
- GLRX (glutaredoxin)
- HMGCS1 (3-hydroxy-3-methylglutaryl-CoA synthase 1)
- HTRA1 (HtrA serine peptidase 1)
- INSIG1 (insulin induced gene 1)
- ITGA3 (integrin subunit alpha 3)
- LCN2 (lipocalin 2)
- LDLR (low density lipoprotein receptor)
- LIMCH1 (LIM and calponin homology domains 1)
- LPCAT1 (lysophosphatidylcholine acyltransferase 1)
- LXN (latexin)
- MLPH (melanophilin)
- MSMO1 (methylsterol monooxygenase 1)
- MXRA7 (matrix remodeling associated 7)
- PIK3IP1 (phosphoinositide-3-kinase interacting protein 1)
- PLAT (plasminogen activator, tissue type)
- PLAU (plasminogen activator, urokinase)
- PNRC1 (proline rich nuclear receptor coactivator 1)
- RAC2 (Rac family small GTPase 2)
- SAT1 (spermidine/spermine N1-acetyltransferase 1)
- SCD (stearoyl-CoA desaturase)
- SDC4 (syndecan 4)
- SFTPA2 (surfactant protein A2)
- SFTPB (surfactant protein B)
- SLC1A1 (solute carrier family 1 member 1)
- SLPI (secretory leukocyte peptidase inhibitor)
- SMAD3 (SMAD family member 3)
- SPINK2 (serine peptidase inhibitor Kazal type 2)
- SQLE (squalene epoxidase)
- SQSTM1 (sequestosome 1)
- TFPI (tissue factor pathway inhibitor)
- TM4SF1 (transmembrane 4 L six family member 1)
- TMEM100 (transmembrane protein 100)
- TPP1 (tripeptidyl peptidase 1)
- TRIB2 (tribbles pseudokinase 2)
- TXNIP (thioredoxin interacting protein)
- VCAN (versican)
- VEGFA (vascular endothelial growth factor A)
- VNN1 (vanin 1)
- VWF (von Willebrand factor)

Down-regulated or lower (29):
MLLT11, GRB14, RCAN1, ENPP2, ARG2, HERC5, FABP5, GATA3, LTF, MCM10, CA2, CDC6, CDC25A, MX1, PLBD1, FEN1, GINS1, CCNF, KLF4, MYBL2, USP7, CTPS1, CCR2, PPP2R3C, EED,
TMPO, PRAME, DBF4, CYP1B1
